Set: Posaconazole_NCI-H2347
Species: Homo sapiens
Database: Harmonizome dataset Tahoe Therapeutics Tahoe 100M Perturbation Atlas
Description: Posaconazole perturbation in NCI-H2347 cell line (Tahoe Therapeutics)
Set type: drug perturbation
Association: gene-drug perturbation associations by differential expression of gene following drug perturbation
Measurement: gene expression by RNA-seq

Increased expression (100):
NDRG1 FNDC3B MYH9 CTNNB1 ERO1A GRB10 PLOD2 SCD NAV2 GPRC5A FAM13A MYO6 ABTB2 TSC22D2 LPP TRIO FDFT1 SEMA3B ELL2 MSMO1 SLC2A1 TOP2A ENO1 PARP14 APLP2
FHIT PTK2 SLC5A3 ARRDC3 LDHA CALR PLEC HSP90AA1 UBA6 HNRNPA1 EZR MACF1 SAMD12 MAP4K4 PTPRJ STAT1 MSN RCOR1 SREBF2 DDX60 HMGCS1 NFKB1 STARD4 NRIP1 SOD2
TPM3 FLNB CD46 UPP1 ZFP36L1 CCNL1 TXNRD1 G0S2 ICAM1 ANXA5 SLC20A1 HOOK2 B4GALT5 ANLN HSPA8 MBOAT2 CCSER1 IL6ST ITCH EEF1A1 BNIP3L PTP4A2 FDPS RYBP ELOVL5
LIMCH1 HSP90AB1 PPARD MKI67 MSI2 MX1 DYRK1A SPAG9 CLINT1 YWHAZ ATP1B1 P4HA1 CORO1C ESRP1 LRBA MCL1 SEMA4B TBL1XR1 HPCAL1 PFKFB4 OAS3 ESYT2 KDM6A TNIP1 ATP13A3

Decreased expression (100):
- FTL (ferritin light chain)
- HSPA5 (heat shock protein family A (Hsp70) member 5)
- GAPDH (glyceraldehyde-3-phosphate dehydrogenase)
- TMSB10 (thymosin beta 10)
- PTMA (prothymosin alpha)
- ACTG1 (actin gamma 1)
- S100A6 (S100 calcium binding protein A6)
- ALCAM (activated leukocyte cell adhesion molecule)
- FN1 (fibronectin 1)
- RPL35A (ribosomal protein L35a)
- IGFBP3 (insulin like growth factor binding protein 3)
- PABPC1 (poly(A) binding protein cytoplasmic 1)
- DCBLD2 (discoidin, CUB and LCCL domain containing 2)
- POTEF (POTE ankyrin domain family member F)
- CCND1 (cyclin D1)
- EIF1 (eukaryotic translation initiation factor 1)
- RPS3 (ribosomal protein S3)
- TM4SF1 (transmembrane 4 L six family member 1)
- RPS8 (ribosomal protein S8)
- RPL34 (ribosomal protein L34)
- RACK1 (receptor for activated C kinase 1)
- RPS6 (ribosomal protein S6)
- RPL37A (ribosomal protein L37a)
- RPS27A (ribosomal protein S27a)
- RASAL2 (RAS protein activator like 2)
- CD55 (CD55 molecule (Cromer blood group))
- LMO7 (LIM domain 7)
- ABL2 (ABL proto-oncogene 2, non-receptor tyrosine kinase)
- RBM25 (RNA binding motif protein 25)
- SLC38A1 (solute carrier family 38 member 1)
- RPS13 (ribosomal protein S13)
- ZSWIM6 (zinc finger SWIM-type containing 6)
- MBNL1 (muscleblind like splicing regulator 1)
- HSP90B1 (heat shock protein 90 beta family member 1)
- RPLP0 (ribosomal protein lateral stalk subunit P0)
- EFNA5 (ephrin A5)
- ARID4B (AT-rich interaction domain 4B)
- CAPN2 (calpain 2)
- RPL19 (ribosomal protein L19)
- RPL9 (ribosomal protein L9)
- RPL12 (ribosomal protein L12)
- RPLP1 (ribosomal protein lateral stalk subunit P1)
- ERBIN (erbb2 interacting protein)
- ANXA2 (annexin A2)
- GPBP1 (GC-rich promoter binding protein 1)
- TPT1 (tumor protein, translationally-controlled 1)
- KRT7 (keratin 7)
- GNAS (GNAS complex locus)
- RPS14 (ribosomal protein S14)
- RPS19 (ribosomal protein S19)
- ARIH1 (ariadne RBR E3 ubiquitin protein ligase 1)
- NR3C1 (nuclear receptor subfamily 3 group C member 1)
- RPS5 (ribosomal protein S5)
- HERC4 (HECT and RLD domain containing E3 ubiquitin protein ligase 4)
- SEMA3A (semaphorin 3A)
- CANX (calnexin)
- LOC112694756 (uncharaterized LOC112694756)
- RPS16 (ribosomal protein S16)
- ITGA2 (integrin subunit alpha 2)
- FBXL2 (F-box and leucine rich repeat protein 2)
- BDP1 (BDP1 general transcription factor IIIB subunit)
- DSCAM (DS cell adhesion molecule)
- TJP1 (tight junction protein 1)
- FNIP1 (folliculin interacting protein 1)
- INPP4B (inositol polyphosphate-4-phosphatase type II B)
- ARHGAP20 (Rho GTPase activating protein 20)
- ARHGAP5 (Rho GTPase activating protein 5)
- RPL17-C18orf32 (RPL17-C18orf32 readthrough)
- RPL27A (ribosomal protein L27a)
- SLC6A14 (solute carrier family 6 member 14)
- SEC22A (SEC22 homolog A, vesicle trafficking protein)
- NF1 (neurofibromin 1)
- RPL5 (ribosomal protein L5)
- EXT1 (exostosin glycosyltransferase 1)
- PLAU (plasminogen activator, urokinase)
- RPLP2 (ribosomal protein lateral stalk subunit P2)
- MAP3K13 (mitogen-activated protein kinase kinase kinase 13)
- EGFR (epidermal growth factor receptor)
- DTNA (dystrobrevin alpha)
- RPL26 (ribosomal protein L26)
- ASH1L (ASH1 like histone lysine methyltransferase)
- TMSB4X (thymosin beta 4 X-linked)
- VGLL3 (vestigial like family member 3)
- CERT1 (ceramide transporter 1)
- RPL8 (ribosomal protein L8)
- STRN3 (striatin 3)
- PGBD5 (piggyBac transposable element derived 5)
- TAF1D (TATA-box binding protein associated factor, RNA polymerase I subunit D)
- SMURF2 (SMAD specific E3 ubiquitin protein ligase 2)
- RPL37 (ribosomal protein L37)
- VIM (vimentin)
- USP15 (ubiquitin specific peptidase 15)
- CDK13 (cyclin dependent kinase 13)
- RHOBTB3 (Rho related BTB domain containing 3)
- PPP2R3A (protein phosphatase 2 regulatory subunit B''alpha)
- YBX1 (Y-box binding protein 1)
- CCNI (cyclin I)
- SOX4 (SRY-box transcription factor 4)
- DHX36 (DEAH-box helicase 36)
- MAP4 (microtubule associated protein 4)
